Organism: Homo sapiens
Source: Enrichr library Sciplex Drug Perturbation Signatures 2025
Set type: genes differentially expressed after treatment with a drug or compound
Resource: https://jaspar.elixir.no/

Up-regulated or higher (500):
ABCC3, ABHD17B, ABI2, ACAP2, ACIN1, ACTG1, ACVR1B, ADAM17, ADAR, ADGRG6, ADNP, AFF1, AFF4, AGPAT3, AKAP11, ALG8, AMBRA1, ANK3, ANKFY1, ANKIB1, ANKRD11, ANKRD28, ANKRD50, ANP32A, AOPEP,
APBB2, APOOL, AREG, AREL1, ARHGAP21, ARHGAP26, ARID1B, ARL15, ARTN, ASAP2, ATIC, ATL2, ATP2B1, ATP5F1B, ATP5F1C, ATP5F1E, ATP6V0A2, ATRX, ATXN1, ATXN7, ATXN7L3B, B2M, BAG3, BAZ1A, BCAS4,
BCL2, BICD1, BMPR2, BPTF, BRWD1, BST2, CADM1, CALM1, CALR, CAPNS1, CAPZA1, CAPZB, CASP8AP2, CCND1, CCNY, CCSER1, CD2AP, CDC42BPB, CDCA2, CDV3, CEBPZOS, CELF1, CELSR2, CEP350, CERT1,
CFDP1, CFH, CHD4, CHD7, CLDN3, CLTC, CNNM2, COBLL1, COMMD10, COP1, COPA, CPA6, CPSF1, CPT1A, CSTPP1, CTBP2, CTNNA1, CTNND2, CUEDC1, CUL3, CXXC5, CYB561, CYRIB, DAAM1, DCDC2,
DDX5, DDX6, DDX60, DDX60L, DEK, DGKH, DIAPH3, DICER1, DIP2B, DNAH14, DNAJC5, DNM3, DOCK1, DOCK4, DSCAM, DSPP, DST, DTNA, DTX3L, ECE1, EEIG1, EHBP1, EHMT2, EIF2AK2, EIF3E,
EIF5B, ELF2, ELK4, ELOF1, ELOVL7, ENPP1, EP300, EPHA4, EPS15, ESCO1, ESR1, EXOC6, EXT1, F11R, FAF2, FANCC, FAT1, FBXW11, FNBP4, FNDC3B, FOXK2, FOXP1, FUT8, G2E3, GAN,
GATA3, GLCCI1, GNA14, GNAS, GOLGB1, GPATCH2, GPBP1, GPR143, GRB2, GSK3B, GSR, GTF2F2, H2AZ2, H3-3B, HDGF, HEATR1, HEATR6, HECTD2, HECW2, HELZ2, HERC1, HERC6, HIBCH, HIP1, HIVEP3,
HLA-E, HMGCR, HNRNPA2B1, HNRNPAB, HNRNPR, HNRNPU, HSP90AA1, HSP90AB1, HSP90B1, HSPA5, HSPA9, HSPB1, HSPBP1, HSPD1, IFI27, IFI6, IFIH1, IFIT1, IFITM3, IGFBP5, INTS8, IREB2, ISG15, ITGA2, ITGB5,
ITSN2, IWS1, JAK1, JARID2, KAT6B, KAZN, KCTD3, KIDINS220, KMT2E, KNOP1, KPNA4, KRT19, KTN1, LARGE1, LARP1, LATS2, LGALS3BP, LMNA, LNPEP, LOC112694756, LRCH1, LRRFIP1, LSR, LY6E, LYRM2,
MAD1L1, MAGI3, MAP3K1, MAP4, MAP7, MARCKS, MBNL1, MED13, MEGF9, METRNL, MGA, MGAT5, MICU2, MIPOL1, MLEC, MORC2, MRC2, MRPL19, MRTFB, MSI2, MTDH, MTF2, MTFR1, MTUS1, MVD,
MYCBP2, MYL12B, MYO5A, N4BP2, NBEAL1, NLK, NMD3, NOL10, NOL9, NOS1AP, NPLOC4, NQO1, NR2F2, NR3C1, NRCAM, NRIP1, NRP1, NUCKS1, NVL, OAS1, OAS2, OAS3, OGA, OGFR, ORAI2,
PABPC1, PARP12, PARP14, PARP9, PAWR, PBX1, PCNX4, PDE7A, PDE8A, PDS5B, PEAK1, PFKFB3, PFKP, PGR, PGRMC1, PIK3R1, PIP5K1A, PKN2, PLCXD3, PLSCR1, PMP22, PNN, POLR1D, POTEF, POU2F1,
PPA1, PPP1R12A, PPP1R13B, PPP1R15B, PPP2R3A, PRICKLE2, PRKAR1A, PRKCI, PRRC2C, PSME1, PTBP3, PTGFRN, PTMA, PTPN1, PTPRE, PTPRG, PTPRK, PUM3, RAB35, RABEP1, RAD21, RAD51B, RASGRP1, RB1CC1, RBBP6,
RBM15, RBM22, RBM47, RBM8A, RERE, REST, REV3L, RHOBTB3, RIGI, RNASE12, RNF149, RNF213, RNF216, RNPS1, ROCK1, ROCK2, RPL7L1, RPS6KA3, RPS8, RRP1B, RSL1D1, S100A11, SAMD12, SAMD9, SAMHD1,
SAMTOR, SART1, SBF2, SCAMP2, SCARB1, SCARB2, SCD, SELENOS, SEMA3C, SEPTIN9, SESTD1, SET, SETD2, SETD5, SF3B3, SGCG, SH3D19, SHANK2, SHISA5, SHISA9, SIDT1, SIL1, SIPA1L2, SLC25A24, SLC25A43,
SLC38A1, SLC38A12, SLC44A1, SLC5A6, SLC6A6, SLC7A1, SLC7A2, SMAD2, SMAD3, SMARCA5, SMG1, SMG6, SNX6, SORT1, SOX4, SP100, SPATS2L, SPDEF, SPIDR, SPRED2, SPSB1, SPTBN1, SRBD1, SRP14, SRRM2,
SSB, ST8SIA4, STAT1, STAT5B, STC2, STK39, STXBP5, SUPT16H, SYNE2, SYNRG, SYTL2, TANC2, TAOK1, TAPBP, TASOR2, TASP1, TBC1D22A, TBC1D5, TBK1, TBX2, TCF12, TENT5A, TFF1, TGFB2, THOC2,
THRAP3, TLK2, TM9SF3, TMEM150C, TMEM87A, TMSB4X, TNKS, TNPO2, TOP2A, TOR1AIP2, TPR, TPT1, TRAPPC10, TRIM14, TRIM25, TRIM28, TRIM33, TRIM37, TRIM56, TRIOBP, TRPS1, TSC1, TTC28, TTC3, TTC39A,
TTLL10, TUBB, TUG1, TXNDC12, UBA6, UBE2R2, UBE2Z, UBL3, UBN1, UBR5, UBXN7, USP14, USP42, USP8, VCP, VEZF1, VMP1, VPS13B, VPS72, WAC, WDR33, WDR43, WIPF1, WNK1, XAF1,
XIAP, XKR6, XRN1, XRN2, YME1L1, YWHAB, ZC3HAV1, ZCCHC17, ZDHHC17, ZFP36L1, ZFP36L2, ZKSCAN1, ZMIZ1, ZMYND8, ZNF142, ZNF148, ZNF217, ZNF618, ZNF644, ZNF714, ZNF800, ZNFX1, ZNRF3, ZSWIM6, ZZEF1

Down-regulated or lower (500):
SLC24A3, ATP9A, ABL1, NECTIN2, DLG1, FAM234A, ADCY1, RPS21, SKA2, TMBIM4, SAE1, EEF1A2, DENND5A, RPS6KB1, TRAFD1, MYH9, MINK1, TTC17, ASCC2, ECPAS, RNGTT, TET2, PTBP2, DYNC1H1, CFAP44,
MAP2K2, NSD2, GPATCH8, POLR2A, FBXW7, FKBP4, STAG2, CBX3, CBFA2T2, ELP4, CIZ1, MAP3K2, FAU, DHX15, POGZ, MAPK8IP3, GSTCD, TAF2, BRF1, CA8, MLYCD, DRAM1, PDZRN3, TOP2B, RAB1A,
GPRC5A, XPR1, ZMYM2, TFF3, NRDC, TOP3A, PODXL, PTPRF, CNKSR3, TRMT2B, RPS15A, RPS3, PI4KA, TOM1L2, EYA3, MAST4, VAV3, KRT8, SPTAN1, RPS18, CORO1B, SEMA4B, ZNF652, RPL31, NR6A1,
GAPDH, RPLP0, TNPO1, COX4I1, CRADD, NDUFA13, TUBD1, DAZAP1, STX8, RPL30, THSD4, HERC4, SCAPER, GRAMD1A, EPHB4, WDR26, B3GAT3, CADPS2, IDI1, LUC7L, SULT2B1, SQLE, NT5DC3, SEC11A, ALCAM,
EVL, HNRNPH1, INO80, KATNIP, TCF25, RPL38, PACS1, ST6GALNAC2, MLPH, SULF2, ZNF124, SYTL4, SNX4, RUFY1, ATAD2, LARP1B, PATJ, GLG1, PARD6B, SLC35E3, GDNF, CST3, RPL15, SEC31A, RACK1,
TBL1X, HS3ST3A1, MBOAT7, RPN1, TMTC2, CYP1B1, SYPL1, CLASP2, RPS2, WDR59, SLC50A1, PLEC, EIF4G3, SLC27A4, PAFAH1B1, SLC1A5, TPBG, MAVS, CDH18, RPL13A, ACTN4, GLE1, CDK19, RPS6, SHROOM3,
STYXL1, NUP54, MED27, SBNO1, RPS9, PHLPP1, MYO6, RMND1, LONRF2, FASN, NINJ1, PUM1, SLC4A7, GPHN, ZNF638, MARCHF5, PUS7, CACYBP, MED23, KPNA6, RPL10A, SLC25A25, CABLES1, GTF2I, NECAB1,
PARD3, POLR2D, ABHD2, VTA1, SCFD1, RPS25, COPB1, RPL23A, FBXL17, SATB2, VTI1A, OSER1, BAZ1B, GTF3C2, SVIL, PTPRJ, FBP1, MACF1, PCDH7, BTAF1, KIF3B, NCAM2, RPL18, GFRA1, AKAP8L,
KDM2A, RPL37A, EMC3, NBAS, ABCC5, PLBD2, ZC3H14, COA1, ARHGEF10L, GAPVD1, PLXNA4, NPC2, AGR2, CLN6, NXNL2, ICA1L, SLC39A9, PPM1D, PPP1CA, TAF15, EGFL7, JMJD1C, ANO10, GOLPH3L, LLGL2,
HIF1A, PPIB, SLC25A2, CARHSP1, PDCD4, RPL37, TRAPPC9, ATG4B, LYPD6B, EEF1D, RABGAP1, COX8A, RPS12, RBPJ, MZT2B, MSL2, KIFC1, TMEM64, UBL4A, RPL9, LMAN2, NCOA3, WASHC5, ERMP1, CPEB3,
SSR4, EIF2S3, DPH6, SPOP, EMCN, UGDH, TTF2, UNK, ASCC3, NF1, MEF2A, BRMS1L, KMT2A, RPS15, ITCH, NPAS3, SCUBE2, FKBP8, ENAH, NFAT5, RGS6, APPBP2, DDTL, TTC19, RHEB,
ERBB4, ANKS1B, MACROD2, YWHAZ, APOD, RNASE3, GATAD2B, KNTC1, EMC10, MALRD1, EIF2A, MCM3AP, KIAA1671, GPAA1, CCN5, EMP2, EIF2AK3, SLC7A5, TLN1, COL18A1, IGFBP4, EPC2, FOXP4, ASTN2, RPL11,
PLCB1, PRPF6, CLDN4, TSC2, KRT18, ADARB1, NUP205, TMEM192, MAML3, LSM14A, TSC22D1, UBE2D2, CTSD, FAM133B, RTN3, NBEA, ANKRD17, BRIP1, BRCA1, GNGT1, ERC1, SSBP2, TMEM267, INVS, GRHL2,
CEMIP2, MYOF, CHCHD3, KITLG, RPS14, MBD5, FANCI, ARHGEF12, CD151, RPL27A, PDIA6, PXDN, GPR137, EPB41L2, POM121C, TCF7L2, PHF14, ACAD9, KIF23, LGALS3, PPP4R1, MLLT10, SMIM14, LRP1B, HS6ST3,
GALC, GNB2, RANBP17, KIF4A, PHLPP2, BRI3BP, RPS5, KDM4A, YLPM1, SLCO3A1, GPC1, PLEKHA8, DCAKD, ITPKC, ABCB9, TMEM65, GALNTL6, BSG, THEM6, MAP4K5, GCN1, LDLR, LITAF, TMPRSS4, PLCG1,
PPP2R5C, SPPL2A, SLC25A1, MRTFA, RPS29, TUFM, ATP6V0E1, FZR1, PDXDC1, AHI1, CENPF, DIP2A, CALCR, MTCL2, P4HB, SEC16A, TOP1, RPL28, FAF1, PITPNC1, BAZ2A, MED13L, AP3B1, BCAS3, ABR,
SPATA17, PSEN1, SPPL3, PHF21A, LMTK2, SFXN2, TMEM120B, SLC25A29, SH3BP5, RPS24, USP9X, UBE3C, TMEM131L, REEP5, CUX1, NRG3, DCPH1, GPC6, SND1, CBX5, PTGES3, IL17RA, PDS5A, RPS17, SRPK2,
ADIPOR1, NDUFAF6, ZNF586, SKP1, CTSA, AGTPBP1, DMXL1, MAZ, RPS11, DMAC2L, SCAF11, EIF4G2, PDSS2, NSMCE2, CCNF, AK1, MNAT1, TBL1XR1, PPP2R3C, QRICH1, TMX1, CCT2, AVEN, PALLD, EIF3J,
GART, PPP6R3, DCAF10, WWP2, NFX1, NEMF, RBFOX2, PRELID1, CD63, PLEKHA5, PTPRA, CMTM6, GREB1L, EXD3, VDAC2, RPL8, STRBP, CREBBP, PLXDC2, RALGAPA1, PTK2, ADCY9, TBC1D17, RPL35A, HNRNPC,
CLPTM1, KCNK6, TERF2IP, SHTN1, ST8SIA6, CMIP, ADAMTS19, GNB1, ZNF804B, PGRMC2, SLC12A2, HDHD3, RABEP2, PRKCSH, RARA, ITPK1, PIK3C2A, SPTLC2, PSMD5, FCHSD2, H2AC6, NAPB, RPN2, WWOX, MASTL

Set: MCF7 KI8751 1ΜM 24H
